CRCGN014_HEPG2_3H:C01
Homo sapiens, Harmonizome dataset Carcinogenome Chemical Perturbation Carcinogenicity Signatures

n,n-dimethyl-4-aminoazobenzene 40.0 um perturbation at 3 h in HEPG2 (Carcinogenome)

Set type: small molecule perturbation
Association: gene-small molecule perturbation associations by differential expression of gene following small molecule perturbation
Measurement: gene expression by L1000 assay

Increased expression (32):
GNAI1, ADGRE5, HOXA10, PPP1R13B, TIAM1, PMM2, DDIT4, CBR3, TIMM22, GPATCH8, P4HTM, LPAR2, CXCL2, STK10, HYOU1, ABHD6, ARID4B, EPN2, HOXA10-HOXA9, CSK, ATP11B, MYLK, ABCC5, MLLT11, CYCS,
CARMIL1, HOXA11, RAP1GAP, STXBP2, SHISAL1, PLSCR3, NOSIP

Decreased expression (23):
- ZNF586 (zinc finger protein 586)
- CCNB1 (cyclin B1)
- TLR4 (toll like receptor 4)
- NT5DC2 (5'-nucleotidase domain containing 2)
- DHRS7 (dehydrogenase/reductase 7)
- CCNB2 (cyclin B2)
- DERA (deoxyribose-phosphate aldolase)
- COG7 (component of oligomeric golgi complex 7)
- ST6GALNAC2 (ST6 N-acetylgalactosaminide alpha-2,6-sialyltransferase 2)
- FGFR4 (fibroblast growth factor receptor 4)
- PKIG (cAMP-dependent protein kinase inhibitor gamma)
- SLC35F2 (solute carrier family 35 member F2)
- BPHL (biphenyl hydrolase like)
- ZNF274 (zinc finger protein 274)
- TRIB3 (tribbles pseudokinase 3)
- CDKN1B (cyclin dependent kinase inhibitor 1B)
- HERPUD1 (homocysteine inducible ER protein with ubiquitin like domain 1)
- SCCPDH (saccharopine dehydrogenase (putative))
- GALE (UDP-galactose-4-epimerase)
- GATC (glutamyl-tRNA amidotransferase subunit C)
- COPS7A (COP9 signalosome subunit 7A)
- GTF2H5 (general transcription factor IIH subunit 5)
- GET1 (guided entry of tail-anchored proteins factor 1)
